Gene set: KCNS3
Species: Homo sapiens
Database: Harmonizome dataset LINCS L1000 CMAP CRISPR Knockout Consensus Signatures
Description: potassium voltage-gated channel, modifier subfamily S, member 3. Voltage-gated potassium channels form the largest and most diversified class of ion channels and are present in both excitable and nonexcitable cells. Their main functions are associated with the regulation of the resting membrane potential and the control of the shape and frequency of action potentials. The alpha subunits are of 2 types: those that are functional by themselves and those that are electrically silent but capable of modulating the activity of specific functional alpha subunits. The protein encoded by this gene is not functional by itself but can form heteromultimers with member 1 and with member 2 (and possibly other members) of the Shab-related subfamily of potassium voltage-gated channel proteins. This gene belongs to the S subfamily of the potassium channel family. Alternatively spliced transcript variants encoding the same protein have been found for this gene. [provided by RefSeq, Sep 2013] (NCBI Entrez Gene Database, 3790)
Link: https://ncbi.nlm.nih.gov/gene/3790
Set type: gene perturbation
Association: gene-gene associations by differential expression of gene A following perturbation of gene B
Measurement: gene expression by L1000 assay

Increased expression (250):
CDC20, CHKB, MMP12, PRKCA, HS2ST1, ID3, XPO7, RCAN1, IKBKE, CHAC1, SATB2, SPATA20, RGS4, PITX1, ENO2, SIK1, TARBP1, BAMBI, DUSP2, WT1, DNAJC12, SNHG14, HP, KYNU, AHCYL1,
ANTXR1, PCNA, SLC39A14, GJA1, SLC2A1, TRIB2, SERPINA1, SLC14A1, HSD11B2, GBP1, RHOBTB3, MUC5B, DLK1, CXCL3, DIPK1A, CHPT1, CHGB, WDR7, ADAM28, DDX42, MMP11, H2BC12, TFF1, H1-10, SLC2A5,
PI3, AFP, COG7, HLTF, ACTN1, COPS7A, ME2, GBP2, PODXL, MEIS2, TNFAIP3, RALB, EHBP1, IRF1, AMT, FCGBP, GRAMD2B, CTSB, FOXA2, PFKP, SERPINA5, FERMT1, DENND2B, SLC25A37, IDO1,
H1-2, LGALS3BP, SEMA3B, COL5A2, MEIS1, PAEP, ADM, BCL2A1, SULF1, MSX1, AMIGO2, EPHB2, PIP5K1B, PITX3, CHI3L1, PLAT, CEACAM1, MEN1, FOSL1, CREB3L1, ITPKB, PANK2, DIRAS3, OBSL1, SST,
TMEM158, PRTN3, ACSL5, TNFSF4, NOP56, ZNF23, GMDS, NR4A2, ITGA6, EPYC, GCH1, GDI2, TMEM230, LRRC59, H2BC5, AK4, R3HDM1, GALNT1, DKK1, BBOX1, GSAP, BTN3A1, EXTL2, PRKD3, FABP1,
MMP9, APOA2, EYA2, TTC3, BAALC, SPOCK2, YWHAZ, PDE8B, SERPINB1, H3-3B, CA12, NPR3, KCNN4, HSP90B2P, CNN3, UGT2B17, PFN2, PLCE1, EIF4A3, POLR3D, LASP1, SERPINI1, HSPB1, RANBP9, TOX,
PLAU, AOC1, BHLHE41, DTNA, BTN3A3, CDH17, CXCL10, FZD3, LZTS3, CDC42EP4, LYPD1, METRN, NME4, C1QTNF3, COL4A6, GFAP, HAS2, ECI2, ALOX5AP, DNAJC6, GPR88, ITK, PTPRA, HACD2, SPR,
VILL, CALB1, ITPA, PURA, ZNF395, ENTPD6, NDRG4, ALDH5A1, PYGB, AMZ2, NQO1, LHFPL2, FLOT1, PKM, VIL1, PRSS21, CXCL13, RSAD1, ECM1, RALBP1, TCEAL2, ADH5, MAP3K5, LAGE3, YWHAQ,
HOXB7, ASXL2, E2F5, NBAS, HEPH, POP5, CD74, KIFAP3, NME1, CEL, FOSB, DHRS11, DZIP3, ELL2, SLC4A1, CITED2, ETHE1, VCAM1, SIRT3, SERPINE2, TIMM22, GATA6, ABCG2, RAD51C, PTPN7,
TRAF5, CAMK2N1, DDX11, S100A10, SLC23A2, PPP1CC, CRNKL1, OCRL, MINPP1, PLCG1, ADAM19, VRK2, CFAP298, MAP2K6, CD177, COG2, DYNLL1, SMC6, SRR, RAB23, KBTBD11, ADAM10, C1RL, BCAS3, SRC

Decreased expression (248):
ARHGAP29, SSBP2, AZGP1, FIS1, TSPYL5, TMSB15A, CLU, CFH, APOD, GNG11, TIMP1, LSM5, ACSL1, ADIRF, CXCL14, CFD, RNASE1, CYP1B1, F13A1, HMGCS1, PIP, G0S2, VWF, TSPAN4, FABP4,
TBC1D9, DCLK1, HERPUD1, CLEC3B, ECHDC3, AHR, AQP1, NMU, TACSTD2, LGALS1, DEGS1, STAB1, EIF5A, S100A8, GPX3, CASP2, LIMCH1, SC5D, CYP4B1, PTP4A3, HOXC6, PPL, COL14A1, CHRDL1, ZNF423,
FHL1, PLAAT3, NFIB, CDH5, SLC1A1, FGF13, CD36, NIBAN1, IKZF1, MAFB, CXCL12, IFI6, EEF1A2, RYR1, RTN2, HPGD, LY6E, CCL19, MGLL, SGK1, ABHD3, MB, CD93, FRY, ADIPOQ,
HELLS, NXN, PLA1A, TMEM176B, CES1, CTSH, F2RL1, DCN, CAV2, MAOA, RAPGEF5, PELI1, RAD51AP1, TNS1, ADGRF5, ELN, CEP15, ACKR1, VTCN1, OLFM1, CD163, PROM1, FLRT3, TAGLN2, RBM3,
NUDT9, DSE, ALOX5, CLDN5, CCL21, SFRP1, TP63, CSTA, PFDN4, TPSAB1, PIK3C2B, LYZ, TNNI2, MEOX1, S100A4, KLK5, QKI, FCGR2B, ADAM9, NOTCH1, PLEKHM1, ALDH2, HSPB8, CISH, POLR2L,
EHHADH, CLEC10A, TYROBP, RGS5, COX7A1, IGFBP4, PLIN2, NDE1, DUSP3, TEX30, ERG, ICAM2, C1orf174, GATM, CCP110, SEPTIN10, STXBP2, SCUBE2, FBLN2, RYBP, ANXA3, MMP2, ATP5ME, S100A9, RPS6KA5,
TNFSF10, HECA, TXNIP, COXFA4, MELK, SNRK, TMEM176A, NR2F2, TGFA, KIF14, CYP2B6, ZBTB18, NTRK2, FUCA1, FADS1, ENOPH1, IGF2BP3, CYB5R2, LAMP2, SPARCL1, CCR1, GAREM1, ORC6, RBM47, KLHL41,
DPT, CRP, NOTCH3, ZNF721, HPN, MEF2C, TUFT1, CENPU, TSPAN13, MARCO, TUBA4A, TFPI, SLCO3A1, HHEX, SOX11, IRX4, PTPRE, LACTB2, SPON2, RGL1, CCR2, CAMKK2, MYOT, BRD4, FPR1,
CD300A, ELK3, ADH1B, JUND, ATP5MG, FBXW12, ANGPTL2, PLIN1, CCNC, RWDD1, IFNGR1, TMEM45A, CCNG2, NDUFS4, ECT2, CPB1, HOPX, MBL2, PPARG, SEMA6A, HYOU1, HEBP2, PTPN3, HTATIP2, LPAR6,
AKR1C3, MCUB, SACS, ARMCX1, CERS4, CD209, ZNF217, DAPP1, RPS17, HAUS2, RNF13, RAMP3, TNFSF13B, PRSS8, CD40, TXNDC9, RNF4, TUBA1A, SLC3A1, MYL11, NNMT, MYH2, TMT1A
